# CPC014 PC3 6H-BRD-K25311561-10.0

Organism: Homo sapiens
Source: Enrichr library LINCS L1000 Chem Pert
Set type: genes differentially expressed after treatment with a drug or compound
Resource: https://clue.io/

Up-regulated or higher (18):
- APOE (apolipoprotein E)
- BHLHE40 (basic helix-loop-helix family member e40)
- COL4A3 (collagen type IV alpha 3 chain)
- CTSL (cathepsin L)
- GUF1 (GTP binding elongation factor GUF1)
- HTR5A (5-hydroxytryptamine receptor 5A)
- IGHM (immunoglobulin heavy constant mu)
- MOCS2 (molybdenum cofactor synthesis 2)
- POLR1HASP (POLR1H antisense, pseudogene)
- RECK (reversion inducing cysteine rich protein with kazal motifs)
- TCP11L1 (t-complex 11 like 1)
- ZNF839 (zinc finger protein 839)
- ZNF84 (zinc finger protein 84)
- ZNRF4 (zinc and ring finger 4)
- ZP2 (zona pellucida glycoprotein 2)
- ZRSR2 (zinc finger CCCH-type, RNA binding motif and serine/arginine rich 2)
- ZZEF1 (zinc finger ZZ-type and EF-hand domain containing 1)
- ZZZ3 (zinc finger ZZ-type containing 3)

Down-regulated or lower (6):
- ABCE1 (ATP binding cassette subfamily E member 1)
- CACNA1I (calcium voltage-gated channel subunit alpha1 I)
- CREBBP (CREB binding lysine acetyltransferase)
- FBXO9 (F-box protein 9)
- IFNA2 (interferon alpha 2)
- SPEN (spen family transcriptional repressor)
